Organism: Homo sapiens
Source: Harmonizome dataset DeepCoverMOA Drug Mechanisms of Action
Set type: drug perturbation
Association: gene-small molecule associations by differential expression of gene following small molecule perturbation
Measurement: protein expression by mass spectrometry

High expression (100):
- SLC26A11 (solute carrier family 26 member 11)
- LRIG3 (leucine rich repeats and immunoglobulin like domains 3)
- SAXO6 (stabilizer of axonemal microtubules 6)
- TRIM29 (tripartite motif containing 29)
- DCHS1 (dachsous cadherin-related 1)
- LRP1 (LDL receptor related protein 1)
- KSR2 (kinase suppressor of ras 2)
- B2M (beta-2-microglobulin)
- CFAP57 (cilia and flagella associated protein 57)
- PTPRB (protein tyrosine phosphatase receptor type B)
- ADCK1 (aarF domain containing kinase 1)
- CALHM2 (calcium homeostasis modulator family member 2)
- MT2A (metallothionein 2A)
- FGG (fibrinogen gamma chain)
- LRRC46 (leucine rich repeat containing 46)
- KMT2B (lysine methyltransferase 2B)
- SEL1L3 (SEL1L family member 3)
- ISCA2 (iron-sulfur cluster assembly 2)
- ADCY9 (adenylate cyclase 9)
- TMEM14C (transmembrane protein 14C)
- PDIK1L (PDLIM1 interacting kinase 1 like)
- FAT4 (FAT atypical cadherin 4)
- TPGS2 (tubulin polyglutamylase complex subunit 2)
- HOXA10 (homeobox A10)
- ANKRD20A4P (ankyrin repeat domain 20 family member A4, pseudogene)
- ABHD2 (abhydrolase domain containing 2, acylglycerol lipase)
- PPP3CB (protein phosphatase 3 catalytic subunit beta)
- DES (desmin)
- TTN (titin)
- ZNF22 (zinc finger protein 22)
- CCDC85B (coiled-coil domain containing 85B)
- DST (dystonin)
- PPP2R3A (protein phosphatase 2 regulatory subunit B''alpha)
- TNFRSF12A (TNF receptor superfamily member 12A)
- TUBAL3 (tubulin alpha like 3)
- ACE (angiotensin I converting enzyme)
- RNFT2 (ring finger protein, transmembrane 2)
- ANKRD22 (ankyrin repeat domain 22)
- TMEM260 (transmembrane protein 260)
- DEPDC1B (DEP domain containing 1B)
- ABHD15 (abhydrolase domain containing 15)
- ATXN1L (ataxin 1 like)
- MTF1 (metal regulatory transcription factor 1)
- ADPRH (ADP-ribosylarginine hydrolase)
- GPN2 (GPN-loop GTPase 2)
- PRELID1 (PRELI domain containing 1)
- CARD8 (caspase recruitment domain family member 8)
- CD320 (CD320 molecule)
- MDM4 (MDM4 regulator of p53)
- FKBP1A (FKBP prolyl isomerase 1A)
- ARHGEF28 (Rho guanine nucleotide exchange factor 28)
- FDXACB1 (ferredoxin-fold anticodon binding domain containing 1)
- ZNF114 (zinc finger protein 114)
- H2AC18 (H2A clustered histone 18)
- TRIM23 (tripartite motif containing 23)
- ZNF100 (zinc finger protein 100)
- HROB (homologous recombination factor with OB-fold)
- KIAA0586 (KIAA0586)
- ZNF555 (zinc finger protein 555)
- TACC3 (transforming acidic coiled-coil containing protein 3)
- RPL30 (ribosomal protein L30)
- MMACHC (metabolism of cobalamin associated C)
- ZNF616 (zinc finger protein 616)
- TP73 (tumor protein p73)
- OASL (2'-5'-oligoadenylate synthetase like)
- EHF (ETS homologous factor)
- ZNF367 (zinc finger protein 367)
- TCHP (trichoplein keratin filament binding)
- MT1E (metallothionein 1E)
- PRKRIP1 (PRKR interacting protein 1)
- SYNE3 (spectrin repeat containing nuclear envelope family member 3)
- ABLIM3 (actin binding LIM protein family member 3)
- PCLAF (PCNA clamp associated factor)
- SFI1 (SFI1 centrin binding protein)
- ALMS1 (ALMS1 centrosome and basal body associated protein)
- LRRC45 (leucine rich repeat containing 45)
- SLC9A1 (solute carrier family 9 member A1)
- RNF126 (ring finger protein 126)
- MAT1A (methionine adenosyltransferase 1A)
- RFNG (RFNG O-fucosylpeptide 3-beta-N-acetylglucosaminyltransferase)
- CYP51A1 (cytochrome P450 family 51 subfamily A member 1)
- BIRC5 (baculoviral IAP repeat containing 5)
- MT1F (metallothionein 1F)
- TMEM179B (transmembrane protein 179B)
- ALDH1A1 (aldehyde dehydrogenase 1 family member A1)
- PRELID3B (PRELI domain containing 3B)
- ZNF724 (zinc finger protein 724)
- REXO5 (RNA exonuclease 5)
- ARG2 (arginase 2)
- ZWINT (ZW10 interacting kinetochore protein)
- MT-ATP6 (mitochondrially encoded ATP synthase 6)
- HGFAC (HGF activator)
- FUBP1 (far upstream element binding protein 1)
- ADAM19 (ADAM metallopeptidase domain 19)
- DCAF12 (DDB1 and CUL4 associated factor 12)
- EFCAB7 (EF-hand calcium binding domain 7)
- C11orf98 (chromosome 11 open reading frame 98)
- BRCC3 (BRCA1/BRCA2-containing complex subunit 3)
- MIEF2 (mitochondrial elongation factor 2)
- H2BC18 (H2B clustered histone 18)

Low expression (98):
CNTLN, HMOX1, SLC6A6, EGR1, CDKN1A, SQSTM1, MUC16, PCMTD1, RGPD8, AKR1C2, SULF2, DNASE1L1, LACC1, GGT2P, REX1BD, ANKS6, PLXNB1, SHC4, PALM3, C14orf93, SVIP, RASSF5, JOSD1, ZNF227, CYP4F11,
JPT1, TET2, ALDH1L1, HKDC1, TDRD9, ZNF484, SLC26A6, BPTF, SERINC5, GPC1, UNC13A, ABHD4, SEMA4D, RNPEPL1, TTC9, EPHX4, HBA1, MAP2, SRCIN1, ATP6V0C, BMP4, BMP1, CPN1, TOR2A, ZDHHC8,
ZNF341, ERICH5, ZDHHC18, TNFRSF6B, DDX4, CRIM1, ZBTB38, HOXA9, SERPINE1, UBXN8, ZNF516, ZNF275, RBMS1, AZGP1, PLSCR3, PEX19, ICAM5, NUMBL, TENM2, PLEKHF1, GDF15, IFT70A, SYNE1, OSGIN1, ENO1,
TRIML2, CARHSP1, SLC67A1, FBLIM1, MTUS2, PLEKHG2, ETS2, IER5, NEU3, ZNF808, ABHD17C, TNFAIP1, IFI30, RABEP2, NCKAP5L, ALS2CL, LRP6, MID2, FBXL14, ABTB2, LDAF1, FRS2, ZDHHC12

Set: Tafluprost
Link: https://pubchem.ncbi.nlm.nih.gov/compound/9868491
